Screen Isoginkgetin Blocks Elongation GSE86857 23
Homo sapiens, Enrichr library RNAseq Automatic GEO Signatures Human

Study: GSE86857
Set type: genes differentially expressed between conditions of a GEO RNA-seq study

Up-regulated or higher (250):
ZPR1, FTL, RPL26, TPM1, DDOST, ITGAV, RPL39, CLIC1, TPM3, FSCN1, RPL37A, NME2, TPM4, GLO1, GUK1, RPS24, RPS7, TXNDC5, RPL41P2, PRDX2, CTNNA1, PSMB3, PXDN, ATP5PB, LRAT,
CHCHD2, TMA7, ENO1, GPX1, GSTP1, GHITM, TCP1, RPL38, UQCRQ, UQCRB, MORF4L2, NDUFA6, GLUL, GNG11, RPS5, LSM4, RPS17, RPL18, JUN, H2BC12L, RPS12, UBA52, PERP, ST13, SUB1,
RPS14, BSG, P4HB, CDKN2B, TLN1, HINT1, TSPO, PTMA, FLNA, ACTR3, GALNT1, ROMO1, PEBP1, YBX1, RPL35, TGFBI, RPS3, RPS15, UBB, RPL10A, RPS9, RPL27, CD59, RPL36A, TMSB4X,
SNRPD2, OST4, RPS4X, ANXA1, NDUFB11, PGK1, PPP1R14B, BTF3, PSG2, LGALS1, RPS27A, TAGLN, CD63, ISG15, SERF2, ATP5PD, TAF9, COL3A1, CFL1, COL4A2, TPM2, PSMB1, CLIC4, CYC1, RPS26,
ITGB1, EEF1B2, NPM1P40, PLLP, DPPA4, HMGB1, LDHB, UQCRC1, RPS23, CCT5, NDUFB6, NDUFA13, MZT2B, CTNNB1, CALD1, RHOA, PPIB, NACA, OAZ1, RPS21, STOML2, S100A4, FTH1, ACTN4, MYL12B,
TPI1, LMNA, RPL12, S100A16, C1QBP, GNAS, MYL6, MMADHC, NDUFA1, RPL24, PPIA, CAPZA2, EIF3I, RIMBP3C, CYP51A1, GAPDH, NDUFS5, PSMA7, MTRNR2L11, FBN1, KRT17, UQCR11, COX7A2, TUBA1B, SLIRP,
MIF, DSTN, TRMT112, ATP5MF, FKBP8, ITGA11, VIM, RPLP0, H2AZ1, SEC13, NDUFB1, COXFA4, COX5B, CALR, SRP9, XRCC6, CDKN2A, CSDE1, UBC, RPS15A, TXN, RPL6, PSMB6, PHB1, RPS6,
GDI2, TOMM5, TUBB, TAGLN2, COX6B1, RPL15, EEF1G, RPS10, SF3B1, CLTA, TOMM7, COX6A1, CYCS, RPL37, ACTG1, MSN, ANXA2, CSRP1, PCDH9, NQO1, RPL8, COL5A1, UQCRH, SEC61G, HLA-B,
PGAM1, IDI1, RPL19, CD47, H3-3B, RPS25, RPL9, SSR4, CDC42, RPL35A, PGRMC1, IGHVII-30-43, MYL12A, CD24, NHP2, BASP1, B2M, FAU, TKT, RPL30, FSTL1, RPS19, AP3B2, NUCKS1, RPS29,
S100A6, PRDX1, SCARA3, SINHCAFP3, RPL7, TMSB10, ELOB, PLS3, RPS27, ATP5F1E, RPL36, HDLBP, RPL34, ANXA5, COX8A, IGFBP7, EEF1A1, RPL11, RPL31, RPL9P8, NPR3, PRDX5, BTBD9, SLC25A5, RPL29

Down-regulated or lower (250):
PRRG3 PRTG TGFBR3 RPL17 UBXN11 AC010970.2 MTA1 C8orf58 SCYL3 ZNF432 ZNF507 RPL12P16 PMS2P7 NEU3 NBPF15 DKC1 SETD1B RBMX NSMF RPSA SH3GLB2 RACK1 MOV10 PFAS ACVR2B
IL18BP KDM2B EIF4A2 LRRC37A3 NAT10 RPL22L1 ARRDC1 RPL21 FAM217B LMTK1 ARID5B SDHAP1 ZFYVE27 RIMKLB ARHGEF26 RPL7A ZNF75A TICRR SH3PXD2A RP11-101O6.2 GDA B3GNT7 PPRC1 SLC7A6 SLC7A2
SEMA6D INO80 KLF15 TMEM214 DDX39B SLC29A2 EED RPL13A CUL9 ARID3A TNPO2 LRRK1 TBC1D2B CLUHP3 CCNL1 KAZALD1 POM121C SETD6 TAS1R3 LRRC37A PSMD10P1 RPS3A EP400 RP13-1032I1.10 RP11-488L18.4
SPPL2B SYT14 IQCB1 BRD4 FOXF2 WDR6 NEO1 AUP1 CDC5L FSD2 CPA4 EIF4A1 HCN3 TBC1D13 USP8 MYO1G HSPA8 ZNF740 TENT4A AKAP13 ZDHHC23 CCDC88C GDF7 PCNT TTI2
CHD7 RPS8 RANBP1 DNAI7 LRRC37A4P TRMT5 RP11-1280N14.3 ZNF333 RP11-47I22.4 RELT HERC2P3 CSAD NBPF26 AKAP10 SIAE EZH2 RPL4 ABCC5 ADGRE2 MPP3 TMEM63A POLH PLEKHA6 HES7 FASTKD4
COX7C NKTR SLCO4A1 RPL27A FBXO41 PUM2 NAA40 PDCD11 RPS20 WFIKKN1 HINT3 MST1R PHB2 ZNF587B DNAJB12 ZNF672 RP11-423H2.1 RPL10 SNX31 USP7 ESRP2 ZNF638 RPL32 VMP1 KCNAB2
SMYD4 DGCR8 SLC27A3 SMG1P2 DBP WASH6P TFAP2A GNL3 TSPAN7 MAP1LC3B RPL5 RPL23A SNHG33 POLR3A MYPN TPCN1 TSPAN8 WDPCP GUCY2EP PCNX3 SETD1A ZNF354B GRAMD1B ZNF133 USP31
DDX31 H2BC15 RPL3 RPL13 HOXB13 RP1-76C18.1 RGS16 TMEM107 TPT1 ANGEL1 JAM3 TBL1X ABCC2 SACK1A SUV39H1 RPS13 SLC12A3 RYR2 HNRNPH3 SDC4 TMC5 FOXL2NB TAF1D ZIC5 RP4-800G7.2
ADNP2 CTC1 FANCA NOP53 GAREM2 GPRC5A SLC6A9 RPL23 NBPF9 CLK3 CSKMT SPATA17 ZNF692 MICA SHISA9 ZMYM2 C19orf48P TMEM184A PRPF38B RPL18A PTCH2 RPS11 AC006509.7 NEMP1 NBPF19
NAV3 PZP MRPS25 RPS2 SHF DKK1 PPAN ENKD1 USP4 PIGU NOP56 ANK3 NBPF10 TTC31 BMP5 AFG3L1P CLK2 RABGGTB PRDM15 SNHG32 F3 GRAMD4P3 VAV2 SMG1P1 WDR74
